Gene list: LTF
Organism: Homo sapiens
Source: Harmonizome dataset LINCS L1000 CMAP CRISPR Knockout Consensus Signatures
Set type: gene perturbation
Association: gene-gene associations by differential expression of gene A following perturbation of gene B
Measurement: gene expression by L1000 assay
lactotransferrin. This gene is a member of the transferrin family of genes and its protein product is found in the secondary granules of neutrophils. The protein is a major iron-binding protein in milk and body secretions with an antimicrobial activity, making it an important component of the non-specific immune system. The protein demonstrates a broad spectrum of properties, including regulation of iron homeostasis, host defense against a broad range of microbial infections, anti-inflammatory activity, regulation of cellular growth and differentiation and protection against cancer development and metastasis. Antimicrobial, antiviral, antifungal and antiparasitic activity has been found for this protein and its peptides. Alternatively spliced transcript variants encoding different isoforms have been found for this gene. [provided by RefSeq, Sep 2014] (NCBI Entrez Gene Database, 4057)
Link: https://ncbi.nlm.nih.gov/gene/4057

Increased expression (250):
PLAAT3, CXCL14, ASS1, MGLL, HSPB1, HSPA1A, GNAS, TSC22D2, ZMYND8, UCP2, INSR, RGS5, MAP7, SLC38A1, HOXC6, S100P, GAREM1, C7, NAV2, ANXA3, TRIM44, RABEP2, MVP, KRT7, KRT18,
G0S2, RGS16, FLRT3, NEFH, TFPI2, ITPRID2, ZNF721, PXDN, CEACAM5, CGA, SCGB2A2, GNA11, AUTS2, WDTC1, NOTCH2NLA, CLU, ZBTB20, TNFRSF10B, RET, LIMCH1, STK10, QPRT, CYFIP2, TFF1, TIMM17B,
NCOA6, ZNF160, PCDH9, TTC39A, AGTR1, SLC35A2, CHAC1, CEACAM6, PAN2, TAC1, TENT5A, FBXW12, BTBD3, MTUS1, KAZN, SPRY4, THBS4, PABPC4, ARHGAP29, AMOTL2, GNG11, ELAC2, CPT1A, SCD, TIMM22,
LAMB1, FGFR1, VCL, HMOX1, IGF1R, NPTX2, DUSP4, FAM13A, CDR2L, IRS2, JMJD6, GOLGA8H, SMARCC2, BASP1, ERBB2, PLCB3, SCD5, PBX3, SMC1A, ABCC3, JADE1, CUX1, RND3, SKIC2, COL4A3,
MET, TMCC1, IRF7, TIMP4, NR2F2, CXCL12, REEP1, NPY1R, WDR45, CDH17, FBN2, MB, MAGEA12, ARHGEF7, PLIN2, JUND, BAZ2B, TSPAN13, GOLGA8A, CPS1, RRAGC, AZGP1, ADCY9, AKR1C1, RBM26,
CDKN1A, L1CAM, TPBG, TUBB2B, SLC12A2, CDV3, UBR4, DDB2, DST, LGALS4, ALDH8A1, TXLNA, UPF3A, DCLK1, AKR1C2, AKR1C3, PROM1, TAP1, SEC16A, HNRNPM, PDHX, STIP1, FRY, LAMP5, ACTC1,
COLEC11, SOX11, ERBB3, KIF1A, MAGEA1, MKNK2, HSPA5, PHF8, SLCO3A1, HAUS2, EHD3, PPARG, MEOX2, CHIC2, COL14A1, BEX1, MTCL1, SAMD4A, HNRNPA2B1, FAM193A, C9, FILIP1L, CYP1A2, SLC75A1, AREG,
ARGLU1, RGS3, ESYT1, LONP1, TIMP1, SLC2A6, MID1, HNRNPA1, ITIH3, MYC, NRXN3, PIK3C2B, ACTMAP, USP11, CCL19, DDX3X, DIP2A, SETD5, SQSTM1, MAST4, CTSA, PRR11, ACKR3, CDIPT, MATN2,
KMT2A, RETREG2, SPRY2, MPPED2, PBX1, HSD17B2, CHD4, MAGED2, CRAT, PLCB4, SSBP2, HSPB8, ZNF165, UBA1, UGDH, DKFZP586I1420, CTSL, ADGRG6, CPSF6, AGR2, RAP1GAP2, NUCLEOLIN, UGT2B28, ATP1B3, LGALS3BP,
HEATR1, DYNLL1, TCF7, RASA4, TERF2IP, ASAP2, THSD7A, INPPL1, MICAL1, CDK11A, FOXJ3, LAMA5, FNBP4, F9, PHIP, SRRT, EIF5B, IMPDH1, MACF1, NLGN4X, ZNF611, GUSB, ZC3HAV1, HSPA9, SLC20A1

Decreased expression (248):
LTF, PI3, EVI2A, CHP1, ADO, KRT15, CSRP3, LPAR6, CLEC2B, TMEM158, ENC1, RGS10, KRT5, CHI3L1, STEAP1, CTSH, POSTN, PLAU, CD48, RGCC, CD9, TMEM14B, LCN2, EGR2, MICAL2,
S100A7, IKBKE, S100A9, CSTA, PSMD10, MSMB, S100A2, BCL2A1, RARRES1, EMP1, SDHAF3, PDZK1IP1, KCNN4, RPA3, TMEM14A, HOPX, NDP, MAPK1, DOCK4, PAPSS1, SLC38A6, TNFSF10, DCK, LSM2, KRT6A,
PITX1, CD74, ACP5, AK4, POLE2, MAD2L1, LY96, PEX2, ITGAE, GSTO1, FABP7, PDP1, SKIC8, SPTSSA, GABRP, S100A8, TSPAN6, CCK, ALDH1A3, GASK1B, LUM, CAMK2N1, SERPINB3, MAL, FABP5,
POLR2F, GYPC, RANBP1, SKP1, GZMA, METRN, ALOX5AP, CETN2, CHI3L2, CALML3, ARPC5, TM6SF1, TLR1, MUC5B, MOXD1, APOBEC3G, DAZAP2, NBL1, GTF2A2, RCBTB2, GGH, CRIPT, ID3, SPINK5, EXOSC4,
ME2, FPR3, CEL, RTP4, JCHAIN, ITGB3BP, PPP2R3C, CD52, ASH2L, RCN2, ANXA1, PMP22, GLUL, ATG5, H2AC25, LPXN, SGMS1, ADORA2B, FCGR2B, KRT6B, RPS5, IL1RN, NRGN, PAK1IP1, CNN3,
MDFIC, KRT16, POP4, TCEAL9, RNASE6, SSR1, GPR65, SLC16A1, COMMD10, TREM1, DPYD, POLB, SLAMF7, ENO2, SPRR1B, HMGN4, PDE4B, LAPTM4B, FXYD3, DUSP22, CD2, SPRR2B, COMMD8, KRT13, KRT14,
ZDHHC4, NUP37, KDELR3, SS18L2, COMMD3, GIMAP5, NPRL2, IFI16, ABI1, HLA-DRA, H1-0, CDK1, SLA, CLEC7A, WNT5A, CCR5, ORC5, CSTB, EPAS1, ADAMDEC1, CLDND1, HS2ST1, CLCA4, ANKRD46, PLGRKT,
SPRR1A, TCEAL1, CD59, HLA-DRB1, SPARCL1, GMDS, CENPU, RSL1D1, RASGRP1, EFEMP1, RPA2, GNG10, MRPL40, PEA15, SOSTDC1, SH3BGRL, PRKD3, LY6D, GIMAP4, CASP1, SERPINA3, KRT17, VSNL1, IL10RA, CTSS,
SERPINI1, UBE2N, MMP7, GTPBP8, PLPPR1, HNMT, YWHAH, NAGK, CD84, ZFAND1, SNU13, CD14, GLIPR1, NSL1, ARF4, LGALS2, GALNT1, STXBP2, BAG2, CPA3, ATP5F1C, UGT2B17, MMP1, SMIM8, CALR,
OXSM, CGRRF1, UBA3, TMEM165, RPRD1A, ILF2, SELENOF, PDSS1, TIA1, IVNS1ABP, SULF1, CLEC4A, MRS2, TCTA, CLDN10, DNASE2, TMEM267, RFC5, TMPRSS11D, MNAT1, TAGLN2, CDCA4, A2M
